Organism: Homo sapiens
Source: CM4AI KOLF21J CRISPRi Gene Perturbation Atlas, Harmonizome

Up-regulated genes (314):
PAK2, MINAR1, CSAG1, RPS29, LYL1, RPL12, MED28, ARHGEF35, KIAA1755, GFAP, CNBD2, SNPH, PRB2, IPPK, PRH2, ALG10B, RPE65, DMAC2L, CCDC106, CTDSPL, DET1, TRPS1, COX8C, RPS14, P2RY11,
KCNE2, MAT1A, KATNB1, DRD2, TRMT112, PPEF1, ARL13A, TRAPPC12, AGR2, TDRD1, GLOD5, TMPRSS11A, WNT9B, PAX3, RPL18A, TMIGD3, FOCAD, KDM4A, MAL2, NOS1, RPS16, GOLGA6C, PIWIL1, PLAAT3, RNF128,
PRSS53, CAPS, SPATA20, INTS2, TIMP3, C11orf86, SNU13, TRMT6, RAD9A, CCDC9B, LMX1A, RSAD2, COL6A6, RPS12, ITGA10, ZFP92, TSPAN1, LRRIQ3, DUSP29, NEDD1, LIPH, PCDHB10, RPL30, RBM3, SAMD1,
MTMR11, NOXA1, ENTPD8, OCM, BEND5, SAAL1, EXTL1, ZNF394, RBM5, ZNF761, SPACA3, DEPDC4, CIMAP1C, SHOC1, FAM237A, UBE3C, RPS27, SLC7A11, ARMS2, SLN, HAMP, MAP6, ZNF800, PLTP, PSMD8,
UBL4B, SRRM2, GPR162, DMRT1, SIGIRR, SLC16A9, GTF3C2, RPS28, RPL19, C2CD4D, FAM222A, THPO, GK3, CLCF1, TPSB2, UBE2Q1, RPL37A, NPAP1, IGDCC3, BACH2, NCR1, ZNF705D, CHD1L, ASNS, PEX5L,
ZNF35, RPS10, FTL, TIGD2, RPL41, BRF2, PGP, RGS21, CCT2, RPS8, FAM124B, SDSL, LRRC43, PARP10, ARMCX6, MDN1, C19orf38, IMPG2, TAS2R5, RPL10, HIGD1C, CIMAP1B, MYL5, SLC12A3, ZBTB38,
GAD1, H2BC6, MRPS11, ZNF91, JPH2, PCDHGB3, TM9SF2, COX4I1, FHIP2B, MMS19, UROC1, IPO11, MS4A13, VPS51, FGF13, ADRA1B, RNASE1, STRBP, SPDYE6, ANGPTL4, BKGD, RPL13A, NEUROG3, NLRP6, VCX,
CBLN3, AHCTF1, RRAS2, RPL32, EPHA3, LGSN, TSPAN15, UNC5D, LYVE1, RPS15, RPL11, ESYT2, SLC31A2, SGIP1, TNFRSF25, PRB3, FOXO3, FGL2, SPMIP7, DOLPP1, PMP2, SCMH1, CSTA, NUTM2A, FMR1,
GAL, IRF7, DYNC2I1, IL20RB, CILP2, OXLD1, ANKS1A, ECT2, BNIPL, BMPR1B, GOLGA8N, TARM1, UPK2, TIMM44, RPL37, NKX2-6, DIPK1A, FAM20A, BBS10, TTLL7, SH2D4B, SLC2A3, EIF4E, RPLP0, CCDC62,
VIPR2, RPL24, H2BW2, S100G, DEUP1, LRCH1, RPL18, LAX1, ACD, RPS15A, TCF23, RPS18, SPG7, SNORC, CALHM4, UTP6, PPIA, UBE2L5, TSC22D4, PPP2R5B, UBXN7, H2BC21, FGD2, TMEM255A, LYPD6B,
TRAF3IP2, ARMC8, NUDT3, INSL3, RPS11, B4GALNT2, NXPH4, ITGB1BP2, PCDH15, ARHGAP20, TMPPE, ODAD1, PPP1R3G, GLYCTK, COL7A1, NXPH3, KCNK7, RASSF10, PPP1R3C, SLC12A2, MERTK, ANP32E, RPL26, PCDHA6, CFAP74,
ZNF396, PEBP4, GFI1B, JSRP1, AIP, WDR25, PCDH20, WHR1, PVALEF, ATP8B4, KCNMB1, GGT5, FBLN5, ZNF823, CHST4, PSAT1, RPL27A, RGS9BP, NOP9, RPL34, PHYHIPL, NAP1L1, SH3TC2, CXCR4, SARS1,
ALLC, PRDX5, CDH22, CHMP2A, TMEM41B, RHOG, RNF166, NFASC, GMCL2, RPL5, TRMT10C, LRRC73, C20orf144, SERPINB11

Silenced gene: MRPL35
